Organism: Homo sapiens
Source: Enrichr library L1000 Kinase and GPCR Perturbations
Set type: genes differentially expressed after knockdown, knockout, mutation or overexpression of the named gene
Resource: https://clue.io/

Up-regulated or higher (300):
HLA-DRB4, IL1RAPL1, ABCA6, CLOCK, PDZD7, EDRF1, SETD4, PIGQ, ATAD3A, PSMA4, EXO5, DRD3, EEF1G, RRN3P1, CNNM2, GPR135, SENP5, USH2A, HS3ST3B1, BZW2, PDPR, CADM3, MARK2, LILRA1, CASS4,
BPY2, SCUBE3, COQ6, GSTZ1, ZBTB25, GTF3C2, ANAPC13, CSF3, REG1CP, B3GAT1, CEP57, ASB7, RPS15, GML, SETX, TIMM22, AKT2, AASDHPPT, CEP152, ACOT8, FICD, HOXA7, TMEM243, SPP1, PHF20L1,
NAV3, GARRE1, RIGI, TNIP3, SRSF8, OR2H2, EP400, CHRNE, TPP2, ZBTB7B, FMOD, FDFT1, SCARB1, CNTNAP1, AMH, FSTL4, HSD3B1, TLL2, EPB41, RPLP1, NACA2, GPR63, RBM26, WSCD2, LSS,
HOXA2, AGAP2, ZFHX2, HBD, DDX21, HYAL3, MYLK, FCRL2, MEAK7, SLC48A1, KLHL35, EMC2, SNAPC2, SMNDC1, IFNA2, NOVA2, BTF3, PITPNM3, MTO1, PDE7B, IRS1, GPT, CGGBP1, KRT8, JADE3,
CADM4, EFR3B, ST8SIA2, GAD2, CD46, YJU2B, FZD8, DMWD, ABITRAM, RPS4X, RBMY2FP, RPS18, ZNF197, TBR1, RXFP3, CLDN11, COX10, SNCG, TNFSF8, EMSY, FAM182B, FCGR3B, RNF6, MOCS2, GRK4,
PCDHA2, STK4, TPT1, HCRT, MYH14, SLC5A4, MMP25, AP3S2, STXBP6, KEL, PIMREG, AAK1, P3H3, UBTD1, RPS6KA6, PLEKHG3, ZER1, LPA, PLSCR2, H4C7, MAGEC3, OR1D2, OR7C1, MTMR8, ARFGAP1,
TREH, UBQLN3, SECISBP2, CFAP74, AKAP9, ZNF227, SIGLEC8, PRKG2, MEFV, PSG9, RPL7, RPS27, LOC202181, AFF2, RAB3GAP1, STIM1, OSBPL7, LLPH, BABAM2, KLHL1, BTN2A2, SLC22A13, H2BC7, SLC9A5, MAST1,
QPCTL, ASIC3, HR44, CBX2, SUPT7L, HNF4A, LOC100131532, SLCO1A2, GNS, CEP162, MAPK8IP3, IGHA1, EPB41L5, UBC, BMP8B, POFUT2, MEGF8, RPL23A, ARMH3, PAX4, PRKD1, RGS6, TNNI3K, RUNX2, HARS1,
PRAMEF11, LRRC37BP1, DYNC2I1, BRAP, C9ORF38, MCF2, CASR, GRM7, H2BC12, TM2D1, MTHFR, MMS19, GPR173, PRPF6, PEX5L, ZNF471, RPS13, OSBPL2, TUBA1C, TTC22, ADAMTS20, NRG2, KIF25-AS1, FMO4, SLC28A1,
HSPA1L, WNT2B, TLR4, KCNA2, TTTY2, DDX52, KLHDC4, RPL4, SEC14L3, RPL6, NOL7, RPL37, TRMO, RAD54L2, TSPY1, LOC51145, RPL30, GNAT2, ATP2B3, LRIT1, CKMT2, SLC25A32, EDA, LOC730101, GBF1,
THRA, SLC35H1, GRIK2, CEACAM8, CCNK, MRPL35, AVPI1, SEMA7A, DLGAP2, CDK20, PPP2R5A, MINDY2, GPR107, COPE, RPL13A, SLC66A1, RPS24, FAM162A, GRIA3, FBXL2, ACTG1, DYNLRB1, PDCD11, SMURF1, DDR1-DT,
MIP, PRR34, CYB5R4, F8, ENTPD7, KMT2D, TAS2R8, LPAL2, ERC1, ARAP1, RAD52, WRNIP1, NIPAL3, ALDOC, FFAR3, ATXN7L1, CCDC82, CRYAA, SRPK2, SLC25A5, CCN6, ZNF304, HOXA10, MBL1P, RBMXL2

Down-regulated or lower (300):
KHSRP, CREB1, SPEN, HMGB1, ICMT, KIAA0319, BOLA1, MRPS2, N4BP3, SP110, CNDP2, BLK, SPG21, SIX6, VIPAS39, KIAA0509, CNGB1, CELF1, MR1, SCNN1D, GNA11, DPY19L1P1, CRYGB, LSM2, MTNR1B,
DIO3, SUZ12, ANAPC1, RIF1, EXOG, PLPBP, NT5DC2, NOS1, ARMC7, PVT1, SF3A3, NCR1, SMARCAL1, KIF2A, PFDN6, GDAP2, PHAF1, TAS2R16, ZNF267, PTMA, ZNF639, MEX3D, EIF4EBP2, PRKACA, CFL1,
CRCP, CENPO, SERGEF, IL11RA, VPS13D, PCDHB1, RPL18, APH1A, CEMIP2, KLHL23, ATPAF2, RAB3IL1, C14orf93, H2AX, CRYBG2, RPL23AP53, CRELD1, PMCH, INTS12, CER1, BCL7C, TFAP4, AOC4P, LOC400084, PIGH,
KLHDC2, PDLIM2, GSDMD, GAPDH, ADD1, PRDM5, RNH1, TIMM9, RASA2, RFC4, ZNF518A, ZMYM4, PICK1, E2F1, PRKD3, PTCD1, SKP2, CCHCR1, PLK4, VWA1, TIAM1, C3orf36, GPSM2, SMARCC1, ZNF239,
TUBBP5, RCN1, BTBD3, PRODH2, LSM5, CTBP1, RPS19, GMEB1, PLPP3, RACGAP1, CCDC134, RFPL2, UQCRH, FANCA, CTDP1, CHRNG, LUZP4, SMO, VPS28, MAML3, CDK4, PPP1R8, EEF1B2, FBXO41, KLF17P1,
DPF1, UMPS, PARL, CEP72, RPAIN, STK25, E2F6, DSCC1, LILRA3, LINC02249, H2BC13, BUB1, PLAA, SPO11, ECH1, ZNF79, FTSJ3, CSTF2T, SCRG1, CDC14A, ZNRD2, GMEB2, HCN4, C2orf72, PSME4,
PPDPF, RAD51B, G6PC2, METTL3, SLC18A3, RFX3, RNASEH2B, PCDH8, PCSK6, ZCCHC14, KIF15, KRIT1, PPIA, STMN1, LMTK2, PDE6A, ZNF83, NUP85, AUNIP, SCAPER, APOLD1, GAR1, GPR19, KATNA1, STAU2,
TNFSF11, SH2D3C, OR1E1, YWHAH-AS1, SRSF1, RBBP9, OTUB2, DLST, MAFK, CCNT2, WNT16, WWTR1, GLRA1, ZNF142, INPP1, TGS1, HNRNPA2B1, NR6A1, UQCC1, KCND1, CHMP4A, POP1, MYO10, PSMD1, MAP3K9,
THADA, FOXM1, ZBTB39, TBX4, CTLA4, FAAP24, ZNF117, DPEP2, USP46, TM9SF1, LOC100287483, RPLP0, LGALSL, MTRR, IQSEC3, CCL24, IKZF2, EPB41L2, HOXD11, SERBP1, TRMT9B, STX4, CANT1, PBX2, H3C11,
NEUROD4, SZRD1, THOC1, MYO1B, LMNB2, S100A13, FOXE3, NUP62, COX7A1, ZFYVE26, MLLT10, NPM3, PARP11, CCNE2, EHMT2, GATA3, APOM, DHX9, PAK4, IL25, RPIA, MTA1, C2CD5, MRPL16, RPS2,
CYLC1, BCL2L14, RTEL1, SLC25A21, HIC1, PECR, DOCK6, IL22, PPP1R12B, CEP135, WDR25, DFFB, MED16, CSDE1, NR2F6, GDF15, WTAP, PRIM2, PIDD1, MFN1, ADRA1A, FGFR3, PCIF1, ZSCAN32, EPHA4,
MRPS12, SLC25A6, MUC8, YIF1B, RPH3A, TRAF5, SOX1, AKAP3, RDH16, ACAP2, PCDHB11, TCF3, PLP2, UBE2V2, ALDH7A1, CEP170B, NOL9, CRYBB2P1, SMIM2, SRF, DMTN, PRSS23, FAM184A, OR1A1, CENPI

Set: YES1 knockdown 96h MCF7
